# cSARS Bat SRBD_48Hour_None_GSE37827

Organism: Homo sapiens
Source: Harmonizome dataset GEO Signatures of Differentially Expressed Genes for Viral Infections
Set type: virus perturbation
Association: gene-virus associations by differential expression of gene following viral infection
Measurement: gene expression by microarray

Increased expression (300):
IFNG, GNAT1, SPTBN5, IMMP2L, CD34, SPTBN4, DSCAML1, VWA5A, TF, MASP1, SEC14L4, PPP1R35, TRABD2A, ERV3-2, SLC41A2, LOC286161, HEG1, COL4A5, HORMAD1, WNK4, USP32, LOC643659, TRMT44, OK/SW-CL.36, ATG9B,
MIR155HG, ARHGEF12, DLG5, ST6GAL1, DOC2A, TNF, GRIA1, DOCK1, CA5BP1, SPDYE2, SPDYE1, MYOZ2, PRP4K, SKIDA1, AQP1, TENM4, CEBPB, LOC100506472, CDKN1A, HIVEP2, GABRB1, SIGLEC11, ARHGEF17, DDX17, SSTR5-AS1,
IFT172, ADGRF1, CA4, SPATA6L, OGT, DRAM1, VN1R1, KLRF2, MIR29B2CHG, CA5B, PTPN3, OR51B4, TMC6, CIMIP2B, NTN1, JUNB, CDC42BPG, TNFSF12, TRAF1, CLCA1, CD38, HK2, EPB41L4B, HPN, ENKUR,
KDM8, SERINC3, C1QTNF12, KLHL4, SLCO6A1, NUCKS1, SLIT2, TERB1, STAC2, RAB5IF, OR2C3, EGR2, ZNF189, RAB32, C1QTNF3, PRDM9, RBM5, ZIC1, PITPNM3, GPNMB, PLEKHS1, CD8B, HPS1, CCNL1, GGPS1,
JAKMIP1, RHBDD1, LGALS16, SH3RF3-AS1, IL31, MMACHC, RPS6KC1, BHLHE40, RIT1, SLC18B1, ATP6V0B, WFDC6, LINC00221, ACYP2, TSSK3, ADRA2B, SLITRK1, TMEM132B, NINL, LPIN1, C1orf162, TRPV3, OPCML, RNF215, TPTE,
DPP6, GAPDHS, COPS7A, ASPA, ATP2B4, CNBD1, UBA3, SH2B3, CLUL1, GTF2A2, YTHDC1, DOCK8-AS1, RAB43, CILP, FKSG29, MBP, PRKAR1A, PCDHGA5, PCDH18, UBE2Q2, ARL14, SPATA9, C4B, DNALI1, ZIC3,
LIPA, MEOX1, FAAH2, CWH43, ADCY7, CAPN10, LINC00661, REM2, ADAM9, LONRF1, ASPHD2, MEF2A, DYNC2LI1, ADGRA1, S100A9, AMZ2P1, PGC, NT5C2, GFPT2, TSHZ2, ZMIZ1, C3orf36, LRTM2, ELAVL4, PPIC,
RHOXF1, TEK, CHD5, ZSWIM6, C8G, AMH, FAM221B, CX3CL1, CNTN3, LOC541473, TLR4, CHRM5, PDE11A, ENTPD6, PROK2, RGS3, CHI3L1, SYNRG, WDFY4, GATM, MATN1-AS1, CALCA, UBXN4, TPK1, DET1,
TIA1, NBPF3, ZNF790, PLN, ECRG4, NBR2, CD28, LAT2, DLX1, GPX6, AZGP1, TLL2, HS3ST1, CIITA, CXCL9, RBMY2EP, UTP3, PIGN, ESPNL, FMNL2, LALBA, DCN, CBLN1, COG5, KBTBD3,
NAP1L2, KCNJ12, STRA6, ABCC3, TTC6, NEURL1B, ZNF655, TRAPPC10, KIF25, BBC3, IKZF4, DENND11, MYEF2, ACTL9, NXPH2, PNRC2, IL4R, DPY19L2P2, ZNF136, SF1, TG, SLC38A4, TTC17, MALAT1, PNMA3,
EGFL8, HBEGF, CA12, ANXA13, GDI1, TRPM2, LOC100132661, RBM8A, CCT8L2, HIC1, CCDC13, TTC39B, ST3GAL2, TMEM178A, LDHAL6B, CPB2, CCDC40, SCARB2, PJVK, MLLT6, MTMR9LP, SCGB3A1, CFC1, TSPAN31, TRGV7,
CEPT1, MMP2, TSPAN19, HSD3B7, LYPLAL1, RBM12, CATSPERE, HOXB3, SMR3B, FAM86B3P, ARHGAP30, TCEANC, MTMR6, SCIMP, TMEM150A, LOC202025, RNF175, ZNF630, KRTAP4-4, NBPF11, RYK, CDY2A, DMTF1, TMOD4, MEGF11

Decreased expression (300):
MGC39584, PDHA1, THOC5, SMNDC1, SLC25A26, RSPO2, BRIP1, ZNF367, VRK1, HPRT1, ARHGEF28, ANKS1B, ADGRA3, MESD, WIF1, RBM26, SYT11, LSM6, ATP5PB, PPA2, MAEL, CDADC1, KIFBP, RAB7B, SPICE1,
VN1R4, DDX24, FIRRM, STOX2, LSM3, SLFN13, NAA30, POLE, UTP11, VDAC2, NUP50, SPDL1, DLEU1, LOC400756, NCAPD3, ACP7, CBLN4, SACK1D, C14orf39, JAZF1, SLC5A7, ZDHHC16, BAG2, PRKG1, RNASE7,
KIAA1755, FAM89A, BLM, PYGO1, OR7E47P, MRRF, LINC00690, EED, SETD3, GK5, CHST3, IL2, NASP, C9orf85, KRTAP1-5, CCDC89, TNS2, ARPP19, MND1, FGFBP3, ENDOU, ANKRD34B, FIGNL1, ERO1A, POLQ,
BSND, HSPA8, OCR1, DDX46, IL34, POGLUT2, LOC100131150, ZNF143, LAD1, PCMT1, NEIL3, KCTD3, RTTN, MAPK1IP1L, ACTG2, LOC100289230, LCE3A, OIP5, TENT4B, DACT1, MSL3, SUGT1, CARTPT, GATA4, PSMA8,
PRPS2, ZNF695, SULF1, SCGB1C1, C4orf17, CIAO2A, MSLN, SUFU, TMCC3, TTTY9A, GLB1L2, MIR124-1HG, RBM3, WWTR1, SHISAL1, SPTLC1, KCNN2, FXYD4, SPPL2C, GDE1, HNRNPD, DNM3OS, RPLP0, CCDC85C, AK5,
C15orf40, ATP1B3, LOC100129198, RPS27A, LOC100996345, ELOA3P, PDGFC, GEMIN6, TRAF3IP3, CRYBG1, ABCD3, TMEM70, TIGD3, FZD10, CXCL12, MOCS2, HNRNPAB, CDKL1, ZSCAN2, TRIM9, TBC1D26, LRRC57, CFHR1, KCNK12, TCF19,
CRTAM, ABHD13, SYT16, NEGR1, LINC00114, LOXHD1, KHDRBS1, LRAT, MYT1L, CCNQ, DAZ2, SIK2, UBE2E3, RNGTT, POLR2H, ELF4, RHBDL3, SPC25, PRMT5, TIMELESS, TRPT1, LOC100506700, MMS22L, SH2D3C, CKS2,
CDAN1, EIF4H, MFAP5, SLC26A9, C16orf89, EDC4, FRMPD4, CENPH, OR51B2, RAB3B, MELK, RPA3, TTC7A, CAMLG, SPACA5, INIP, TRPC6, AKR7A2P1, RAD18, DMRT2, PRDM15, KLHL1, KIF2A, EYA1, LHX2,
ATG14, TMEM17, CHERP, BMX, TIMM23, ZNF823, FLJ38773, ASAP2, TMEM132D, NGEF, CBFB, KRTAP4-8, FAM8A1, PDIA2, KLHDC8A, UBQLN2, SSTR1, LOC389831, MMP8, GLRX2, LOC374890, NEUROD4, ITSN1, TIMM21, TAS2R46,
PDZD9, TERF2IP, RNASEH2B, MRPL35, BAG3, CXCL13, ELSPBP1, LRTM1, DLX5, SASH1, EIF2AK4, PSMD14, DIXDC1, FAM117A, TOP3A, RNF8, ZNF185, HIPK1, HIP1R, KLRA1P, TPH2, STX1B, NPHS1, MAGEA8, LYPD6,
LOC100128816, B3GAT1, PLA2G4F, DLX2, LHX4, MEPCE, DERA, SF3A1, UMPS, FYB1, NDUFA7, CD163, NAP1L4, HRH4, TBX19, NCAPG, ZNG1B, DMRTC1, SKP2, EBNA1BP2, PDE1A, VKORC1L1, TPRKB, NYAP1, COL5A1,
BMP5, MGC27345, SLC25A46, SNX9, HORMAD2, WIPF1, MRPL16, SLC16A14, PLSCR4, AK2, MYH2, TTC19, FLJ38379, TATDN2, EAF2, VCL, PAFAH1B1, FASTKD5, LRRC59, TOM1L1, CPSF3, MAEA, LINC00052, FAM133A, SERPINI2

Study: GSE37827
Link: http://www.ncbi.nlm.nih.gov/geo/query/acc.cgi?acc=GSE37827
